Organism: Homo sapiens
Source: Enrichr library HDSigDB Human 2021
Set type: gene signatures collected for Huntington's disease research
Resource: https://www.hdinhd.org/

Genes (434):
ANO5, CDC42BPB, TSLIG3C, MAGOH, GIMAP7, SLC18B1, TNIK, PHLDB1, KCNT1, CASZ1, UROS, SLC25A20, CTAGE6, HSPH1, SPRY2, PHLDA3, NUP93, GALNT3, LACTB2, TMEM42, USP53, FRMD8, NUDT16L1, HSD17B7, LRPAP1,
PNCK, GRN, ZFYVE26, FAM220BP, EEF1A1, SLC2A8, LGR5, RBM33, MRPL37, ALDH1A1, MIA2, ASB15, FBXW4, ATG3, SLC8A3, UPP1, HACD3, NFE2, PYGB, CTAGE4, RGS16, NAA38, AGT, ARPC3, UNK,
AHSP, PHYHD1, SLC11A2, UBAP2L, JPH2, KRT10, CBX1, ABCB10, IGFBP4, ZNF503, ACSM5, VSIG10, PTPN1, TSSC4, UQCR11, CD82, ZNF341, GPR137, ALKBH3, TPCN2, PSMD10, EEF1A1P5, STX16, NR2C2, TGFBRAP1,
CALCOCO2, AMT, CTAGE1, BTBD2, HACD4, ZNF511, EEF1B2, TRGV3, NOL12, ADK, LRRC20, ALPI, AHR, SGF29, ZFP91, POP5, CRACDL, TMIE, ALPG, SLC37A4, CASP4, ATP2A2, IDH3B, CEP85, OLIG1,
PAN2, LDOC1, TSEN2, TRGV5, BCL6, TMEM9, NMT2, RTL6, CTAGE9, CNST, FAM133B, ABCF2, ACTC1, SPSB1, HSPA2, CFH, HBQ1, SPG7, GINM1, APOOL, DPY19L1, SCHIP1, GAS2L2, FAM133A, IGBP1,
PCBD1, PTP4A2, DNAAF5, GGT7, EXOSC10, CMAS, ZDHHC16, PREPL, ATP5MK, PILRB, METTL2B, CPED1, RUNX1T1, MAN2A2, ACSS2, CAPN7, CLEC11A, UBAP2, KCTD12, CFAP46, BRD4, SIMC1, GTF2I, ZSWIM8, ALKBH7,
TRGV2, FBLN1, ZSCAN18, CLK4, ABCF2-H2BK1, HMGB2, CAMK2B, CNGA1, MYBPH, AMACR, HHATL, HEXD, EIF2B3, PDPR, FRMD3, SDHAF4, GLUD2, DLL1, OAZ2, MRPL32, HBB, FST, TNFRSF19, GSN, KLHL28,
YRDC, ZNF784, NDFIP1, BEX4, NDN, HNRNPR, HSF1, PAIP2, LGMN, EEF2K, SREBF1, CBR1, CLK1, ARF3, ID1, HPRT1, PPP1R14C, H1-2, PPARGC1B, CSF2RA, FXYD1, FOXC1, FILIP1L, TSG101, SRPK2,
APH1A, FKBP2, KAT2A, LRP4, MTMR14, DYNLT1, STOM, PTPN11, USP49, MCM8, CBX4, SUGT1, B4GALT7, SCARB1, ZMYM1, PDE7A, ZNF580, JAM3, TRGV1, DHRS7C, ABCC5, CD34, HAUS2, GALNT11, YAF2,
DENND4C, ANXA7, HACL1, PTPN14, BAZ1A, MPV17, CRIP2, UBIAD1, FAM220A, G3BP2, SZT2, FBXO32, SLC5A8, PFKP, TRGV8, MSI2, PPP2R2D, ID2, DAZAP1, ANGPTL2, ICA1, EIF2AK4, PNPLA7, IFITM3, TRDN,
CCDC8, CLEC14A, FLRT3, ADPRHL1, SLC14A1, CCN1, KBTBD12, NDUFV3, ADAMTS1, SCP2, YWHAB, CCDC32, OSBPL2, SIAE, RBM5, ARHGAP24, DDB1, ANKFY1, RYR1, ROCK1, RBM14-RBM4, PKM, SMARCD3, AXIN2, PLPP3,
DYRK1A, IFITM2, POGZ, RANBP2, PPP4R3B, PRKAR1A, ACTN1, HIRIP3, CUL3, MARCHF3, CCDC9B, CLOCK, EVI5, CDNF, ACOX1, VPS37B, INTS1, SRP19, ETS2, HNRNPM, ADRB2, FLII, DNAJB12, PPP2R2B, SUGP2,
ABHD18, POMT1, CD38, NUPR1, ILKAP, VWA5A, JSRP1, HSPA5, ZNF451, ALPP, HCFC1R1, CFLAR, RGS2, ATP2B2, TRGV4, STARD10, GIMAP5, ERGIC1, EIF2S2, NT5C2, FHOD1, ANKHD1, ARSA, ZNF786, HBD,
CLCC1, EFCAB7, MTCP1, DSTN, ARPP21, INTS10, RPP14, CTAGE15, CCDC43, SNX20, KANK2, GLUD1, CACNA2D3, LSMEM1, SNX1, BHMT2, CHFR, SMAD9, STAT2, GRB2, CSTB, USP16, SH3BGRL3, RPS6KA3, CENATAC,
PNMT, DIS3L, SCRIB, PHF10, RBM14, VWA8, FARSB, LINC-PINT, ANKHD1-EIF4EBP3, PPIG, CTAGE8, MED16, IGF2, AHDC1, RFNG, PHPT1, JAG2, ACOX2, PPM1B, WSB1, PRMT6, METTL2A, CLIP1, MAPK12, PPP1R18,
TCEA2, SDF2L1, UCK2, CADM2, UCHL3, FUBP3, RNPEP, SOX17, IGFN1, SLC38A3, GAS2, RAB12, TJAP1, IMPA2, SECISBP2, SORBS2, POLE, MPDZ, SORBS1, PARVB, NSUN4, TTC27, LYPLAL1, IGBP1C, SIPA1L2,
LYPLA1, CSK, TECPR1, SEC24B, MFSD11, FSCN1, JOSD2, ZNF329, TNFRSF12A, NCOA3, BTBD1, RBFOX2, SCO1, FRMD8P1, CTSZ, AGAP1, LMO1, HNRNPDL, RAD54L2, PAFAH1B1, MYDGF, ARMCX1, C1R, GCLM, CDKN1A,
ID3, DTNBP1, CASP5, NMRK1, NRDE2, ATF4, PPIL6, KIAA1217, UBE2H

Gene list: Myotonic Dystrophy 2 Markers In Human Vastus Lateralis GSE45331
Study: GSE45331
